# Pcbp1 (DataSet_11_343)

Organism: Mus musculus
Source: KnockTF
Method: differential expression after knockdown or knockout of a transcription factor or cofactor; direction is not given

Most changed genes, in the source's order (500):
Dlgap1, Ctdspl, 1700028J19Rik, Nlrp4a, Slc27a1, Apob, Gpc6, Cd9, Ptpru, Lrfn2, 2210417A02Rik, Etl4, Glis1, Prx, Ildr1, Ube2m, Wdhd1, Mst1, Mypop, Ifne, Chst3, Abca15, Cbln3, Dio2, Hdac9,
Neu4, Pcdhb2, Gopc, Nom1, Rs1, Ythdc1, Xpnpep3, Sema3f, Terf1, Plxdc1, Hey1, Lama3, Tifa, Gm15987, Zfp93, Chrnb4, Esrrg, Pcdh20, Tmprss11g, Ugt1a2, Ceacam1, Rps17, Procr, Gm10052, Ormdl1,
Morc3, Rbm43, Myo9a, Rhoq, Rrm1, Mid1, Sord, Ddx4, Fcgrt, Alox15, Fam124a, Col12a1, Apon, Gad1, Steap3, 3632454L22Rik, 4930447A16Rik, Ano2, Dcc, Fign, Hoxb1, Khdc1c, Klra10, Pcdh18, Phox2b,
Slc16a9, Slc6a18, Tbx3, Clptm1, Srms, Gm5127, Sdhaf1, Chchd10, Klrd1, Arhgap24, Taf15, Tuft1, Zfp583, Ppp1r14a, Snrnp40, Dnajc7, Spint3, Rpl22, Lin7c, Pnpla2, Rpl8, Irak1, Jtb, Lrrc20, Mtap,
Unc5b, Ttc21b, Mpp1, Patz1, Pde8a, Rdm1, Lpp, Paqr7, Tbc1d1, Mpg, Ppp1r1b, Kcnc3, Enkur, Cap2, Asap3, Scn5a, Stc1, Gm13031, Nefm, Alox8, Slc2a2, Kcnj8, Matn4, Ephb4, 4921536K21Rik,
Il20ra, Fam135b, 4933408J17Rik, BC064078, 4930593A02Rik, Cpne6, 4932414J04Rik, Ace2, Aknad1, Arhgap8, C4b, Ca10, Ccdc8, Cdkl1, Cndp1, Col4a2, Crhr2, Csf3, Dsg4, Egfl8, Etv1, Galr2, Gjb1, Glrb, Gm13490,
Gpr165, Gria1, Grm8, Hck, Hhla1, Jakmip3, Kcnh6, Kcnk4, Krt79, Mir30c-2, Muc15, Or55b4, Pcdha3, Pth2, Rgs18, Satl1, Sema3e, Skint9, Sstr4, Trim31, Ugt2b35, Wnt9a, Hnrnpm, Ddx21, Il4,
Hnrnph2, Ube4a, Vegfa, Ift54, Dpagt1, Vdac1, Myef2, Kprp, Wasf2, Ttyh3, Prf1, Abca8b, Bahcc1, Nox1, Krt71, Meg3, Snai2, Alg5, Got2, Nkiras1, App, Crkl, Nefl, Ntn3, Ltbr,
Slc6a2, Bms1, Wbp2nl, Prpsap2, Slc35e4, Ntpcr, Copb2, Ppp1r8, Ttc7b, Atp2a2, Ctnna1, Npc2, Tnfaip8, Slc30a4, Malt1, Dusp3, Kif18a, Trappc1, Zfp664, Tmem126a, Ptges2, Pex1, Rybp, Pan2, Scnm1,
Zmat5, Zfp7, Zfp619, Rhoa, Optn, St6galnac2, Rttn, Nek6, Samd8, Snx32, Tmem203, Sema6a, Dok7, Fermt2, Amotl2, Jag2, Atp8b3, Epha8, Gnmt, Gucy2c, Fbxo2, Slc16a2, Hkdc1, Bcam, Syt5,
Efhc1, Kctd15, Rsph9, Cdr2l, Cpt1b, Mybpc2, Pcdh12, H2-Eb1, Cdh1, Gabrr2, Ccdc27, Cdhr2, Ribc1, Gm5069, 9130230L23Rik, Galr1, Zfp551, Csf2rb2, Adcy9, 4933440M02Rik, Dennd2a, Kcnmb1, E030024N20Rik, Gfra2, 1700001J11Rik,
2700046A07Rik, 4930412C18Rik, A830018L16Rik, Ankar, Ap3b2, Atp1a4, Atp8b5, AY512915, C2cd4c, Cacng3, Cdh3, Clnk, Cpvl, Cyp2j9, Dlx1as, Dok5, Dsg3, Edil3, Emx2os, Ephb1, Erbb4, Fam163b, Flt4, Gabrq, Gfi1b,
Gm10248, Iigp1c, Duxf4, Prss1l, Gpr101, Gria2, Htr7, Htra4, Isl2, Klk11, Lgi3, Mir493, Nhlh2, Nkain4, Or5al5, Or4c3d, Oprl1, Pfpl, Ptchd3, Qrfpr, Rhag, Rxfp4, Skint5, Slc5a9, Slc6a5,
Slc7a2, Sncb, Speer4b, Sprr1b, Tekt1, Tktl2, Trpa1, Trpc6, Nr5a1, Eif4ebp2, Ecm1, Apobr, Dhdds, Tmem39b, Gpi1, Svopl, Rbms1, Ncstn, Snap29, Cxcr5, Tgfb2, Mpzl3, Fbl, Ppat, Elp3,
Dhx38, Nkd1, Rin2, Nsf, Slc29a4, Ddx42, Rhbg, Ncs1, Ogt, Myo19, Tspo, Kcnh4, Ptprh, Aqp3, Asprv1, Col16a1, Ddr2, Lcat, Sdsl, Dusp23, Selenbp1, Adcy10, Cdk14, Cerkl, Gm4925,
A930011G23Rik, Ifna4, Muc5b, Myt1l, Scn7a, Tns4, Trp53bp1, Stx19, Farsa, Bhlhe40, Ttc27, Zfp346, Zbtb16, Nudt1, Pdcd5, Brd3, Hlf, Impdh1, Aplp2, Rcor1, Zfp335, Mixl1, Otc, Sync, Amd2,
H3f3b, Phf20, Porcn, Pik3r5, Zfp61, Chst12, Kitl, Xlr3b, Nuf2, Xkr9, Tiam2, Nr1d2, H2-T13, Ufsp2, Nfib, Ptch2, Prrc2a, Lpar6, Nod1, Rbmxl2, Golim4, Prelp, Pi4k2b, Gns, Pdcd1lg2,
Mthfd1l, Zhx3, Eif2s2, Csf2, Serpinb6a, Rab33a, Il31, Sned1, Txndc11, Lamc2, Vcp, Taf4b, Rbm3, P4hb, Lrch3, Runx2, Crtap, Rab43, Ranbp6, Ppme1, Raph1, Plk1, Nckap5l, Sys1, Umps,
Kank3, Spast, Nme6, Tbx21, Kctd13, Slco3a1, Spg11, Rxra, Ptar1, Nr2f6, Irs2, Zkscan5, Lipt1, Sema4a, Zbtb8os, St8sia4, Plin2, Matn2, Nxf1, Pdha1, Itgb3, Nek2, Zfp451, Orai3, Tinf2,
Slc4a11, Nlrx1, Plekhj1, Lmo4, L1cam, Slc22a23, Stx2, Tbx6, Ecm2, Pkd1l2, Sp9, Abat, Lbx2, Hk3, Trp73, Flywch2, Tmem221, Slc35f5, Serpina9, Btnl9, Gys2, Kcnh3, Apba1, Myh7, Ctnnd2
